# Genes With An Increase Of SUZ12 Binding In Their Promoter Regions In Corpus Callosum Of BN Vs WT Mice PMID31015293

Organism: Homo sapiens
Source: Enrichr library HDSigDB Human 2021
Set type: gene signatures collected for Huntington's disease research
Resource: https://www.hdinhd.org/

Genes (160):
ABCC2, ACP7, ADAT1, AIDA, ALYREF, ANK1, ARAP2, ARID3B, ASAP1, BROX, C1S, CCDC170, CCDC172, CCDC63, CFAP43, CHIA, CHST15, CILK1, CLASP1, COPRS, DAGLA, DEFA5, DLK2, DYNC2LI1, EIF4A3,
EIF4ENIF1, EPHX1, FBXL17, FCGR2A, FCGR2B, FCGR2C, FIGN, FNDC7, FPR2, FPR3, FUT4, GABBR2, GNA12, GP9, GRK3, GSTO1, GSTO2, GTF2IRD1, GTF3C1, HSPA4L, IGHV1-18, IGHV1-2, IGHV1-24, IGHV1-3, IGHV1-38-4,
IGHV1-45, IGHV1-46, IGHV1-58, IGHV1-69, IGHV1-69-2, IGHV1-69D, IGHV1-8, IGHV1OR15-1, IGHV1OR15-9, IGHV1OR21-1, IGHV2-26, IL20RB, IL3RA, ITGAV, ITGB2, KIF5C, KLHL6, KLK1, LECT2, LGMN, LOXHD1, LRRCC1, LTF, MAB21L3, MAP4K4,
METTL21A, MPDZ, MRGPRX2, MRGPRX3, MRGPRX4, MRPS22, MYO18B, MYO1H, MYO6, NDST3, NDUFS6, NES, NPFFR1, OAS1, OPN5, OR2Z1, OR8K3, OR9K2, PANK3, PDIA5, PDK2, PFKM, PIK3C2G, PON2, POU6F2,
PPEF2, PRIM1, PRPF38B, PRR23A, PRR23B, PRR23C, PRSS16, PXN, RGS7, RPS6KA5, RYBP, SCARA3, SENP1, SERPINB2, SLC22A5, SLC60A1, SMG1, SNTB1, SP140, SP140L, SPOP, SRPK2, ST18, TAAR7P, TDRKH,
TMEM117, TMEM174, TPH2, TRPC4, USP17L1, USP17L10, USP17L11, USP17L12, USP17L13, USP17L15, USP17L17, USP17L18, USP17L19, USP17L2, USP17L20, USP17L21, USP17L22, USP17L24, USP17L25, USP17L26, USP17L27, USP17L28, USP17L29, USP17L3, USP17L30,
USP17L4, USP17L5, USP17L6P, USP17L7, USP17L8, ZAR1, ZNF136, ZNF333, ZNF385B, ZNF663P

Study: PMID:31015293
